Tiludronate
Homo sapiens, Enrichr library LINCS L1000 Chem Pert Consensus Sigs

Set type: genes differentially expressed after treatment with a drug or compound
Resource: https://maayanlab.cloud/sigcom-lincs/#/Download

Up-regulated or higher (245):
ABCA12, ACAT2, ACTG2, ACVR2A, ADAMTS5, ADAT1, ADGRL2, ADH5, ADM, AHCY, AHNAK, AK4, AKAP12, ALCAM, ALDH1A2, APOD, AQP3, ARHGAP6, ARL4A, ARMCX6, ASRGL1, ATP2B4, ATP5MC2, ATP5PD, BASP1,
BBOX1, BCL11A, BCL3, BDH2, BHLHE41, BTG1, C7, CA2, CALML5, CAPG, CAPN3, CARHSP1, CCDC198, CD200, CD79A, CDH6, CFDP1, CHEK1, CHEK2, CLASRP, CLCA2, CLDN8, CLEC11A, COG7, COL1A1,
COL9A3, COMMD9, CRABP1, CRABP2, CREB3L1, CRIP1, CSRP2, CSTA, CTSG, CXADR, CXCL12, CXCL14, CXCL6, CYP4B1, DAXX, DEFB1, DEPTOR, DIAPH2, DIPK1A, DLK1, DOK5, DZANK1, DZIP1, E2F2, EDN3,
EIF2S3, EIF5, ELF5, EMX2, ENO2, ENPEP, ERGIC3, ESR1, FABP4, FABP5, FABP7, FAM162A, FBXL12, FGB, FLG, FOXG1, FSD1, GABRP, GAL, GATA2, GBE1, GDF15, GGCT, GLDC, GOLGA8A,
GOLGA8H, GPM6B, GPX2, GREB1, GSTP1, GTF2H3, GTPBP8, GYPC, HAL, HAUS2, HLA-DOB, HMG20B, HOXC6, HPGD, HSPA2, ID1, IGFBP2, IGFBP4, IKBKE, IMPDH2, KBTBD11, KCNJ16, KLF4, KLK6, KLK7,
KRT1, KRT10, KRT14, KRT15, KRT23, KRT5, KRT6A, LAMC1, LGALS1, LITAF, LSM5, LY6D, MAGEH1, MAOB, MARCKS, MARCKSL1, MED6, MKNK2, MLF1, MLH1, MME, MS4A1, MS4A3, MT1E, MT1F,
MT1G, MT1H, MT1HL1, MT1X, MUC16, MYDGF, NANOG, NES, NETO2, NIT2, NPIPB3, NR2F1, NTS, NUSAP1, OXTR, P4HA1, PADI2, PAMR1, PBLD, PDGFRA, PFKL, PLCB1, PLEKHJ1, PLIN2, PLK1,
PPP1R13B, PPP2R3A, PRKCQ, PROM1, PRPF4, PRR7, PRSS12, PRSS21, PSMA7, PTGER4, PTX3, PUF60, RCN1, RECK, RGS4, RIPK2, ROPN1B, RPL36, RPP38, RPS27L, RRAS2, S100A7, SALL1, SASH1, SCGB1D2,
SCGB2A1, SCGB2A2, SEC61G, SEPHS1, SERHL2, SERPINB3, SERPINB4, SFRP1, SGK1, SLC12A1, SLC15A2, SLC17A3, SLC25A14, SLC3A1, SLC47A1, SLC4A1, SLC5A6, SLC6A8, SLCO4C1, SLIRP, SPAG4, SPCS3, SPIB, SRPX, TACSTD2,
TCF7, TCN1, TENT5C, TFAP2C, TGFBR3, TLE4, TMEM45A, TMSB15A, TNC, TRAF4, TXN, TXNDC9, TYRP1, UCHL1, UGCG, UGT2B28, USP7, ZFP36L2, ZNF274, ZNF721

Down-regulated or lower (245):
ABCD3, ABCG1, ABHD3, ABHD6, ADAR, ADARB1, ADGRE2, ADGRG2, ADIPOR2, AEBP1, AGAP1, AGR2, AHCYL2, AKAP9, ALDH1A1, ANKRD17, ANOS1, ANPEP, ANXA3, AOC3, APBB2, ARHGEF12, ARPP19, ASAP2, ASNS,
ASPH, ASPN, ATP1A2, BAG3, BCL11B, BGN, BPGM, BTN3A3, C1QA, C1QB, C3AR1, C5AR1, CADM1, CALCB, CAP2, CAPRIN1, CAV1, CAV2, CCL4, CCL8, CCN1, CCNB1, CCND2, CCNG2, CCR1,
CD14, CD163, CD320, CD55, CD93, CD99, CDA, CDC25B, CDC45, CDKN2C, CDO1, CEACAM6, CES1, CFB, CHMP6, CKB, CKM, CLEC5A, CLEC7A, CLU, CNN3, CNPY3, COL10A1, COL11A1, COL5A2,
COMP, CP, CPB1, CRTC3, CSF1R, CTSZ, CXCL10, CXCL11, CXCL13, CXCL2, CXCL9, CYP26B1, DAPK1, DCK, DHDDS, DLC1, DLD, DMXL2, DNAJC12, DNM3, DOCK4, DOCK9, DSE, DSP, EFNA1,
ELN, EPB41L3, FBXL5, FBXO21, FCER1G, FCGR2A, FCGR2C, FGL2, FN1, FNDC3A, FOXF2, FPR1, FYB1, G0S2, GBP1, GBP2, GIMAP6, GLCE, GLUL, GNAQ, GPRC5A, GRSF1, GYG2, GZMA, GZMB,
HLA-DPA1, HPSE, HSPA1A, HSPB8, IDH3A, IDO1, IFI27, IFI44, IFI44L, IL10RA, INHBA, INPP5A, ITGAM, ITGB1, ITM2A, ITPR3, IVNS1ABP, JAK1, KDELR3, KLHDC10, KRT18, LAMB1, LAMB3, LEF1, LEPROTL1,
LIMCH1, LIN7C, LMO3, LPAR6, LPCAT1, LPIN1, LRBA, LRRC15, LYPD1, MALL, MAP7, MED13, MERTK, MET, MGP, MICAL2, MMP9, MN1, MPP1, MTUS1, MXRA5, MXRA7, NAMPT, NCKAP1, NCOA2,
NIT1, OAS3, OLFML2B, PAFAH1B1, PALLD, PANK3, PAX6, PAXIP1, PDE4DIP, PDZD2, PGGHG, PHLDA1, PLXNB2, PMEPA1, PMP22, POGK, PRKAR2B, PSMB9, PTP4A3, PTPRC, RAD21, RALBP1, RAMP1, RANBP9, RARRES2,
RBM34, REG1A, RGS1, RHOBTB3, RHOD, RIN2, RSAD2, SAMSN1, SERPINA5, SERPING1, SIGLEC1, SIK1, SIRT3, SLC11A1, SLC26A2, SLCO2B1, SLK, SMYD3, SNX10, SOX9, SPP1, SRPK2, SSH1, STAB1, TBC1D9,
TCAF1, TENT4A, TFAP2A, TGM2, THBS4, TIMP3, TLR1, TLR2, TLR4, TM4SF1, TMBIM1, TPD52L1, TSPAN13, TSPAN7, TSPAN8, TYMP, TYROBP, UAP1, VSIG4, WLS
